Set: MCF7 DROXINOSTAT 10NM 24H
Species: Homo sapiens
Database: Enrichr library Sciplex Drug Perturbation Signatures 2025
Set type: genes differentially expressed after treatment with a drug or compound
Resource: https://jaspar.elixir.no/

Up-regulated or higher (500):
AAGAB, ABAT, ACSS3, ACTG1, ADCY9, AGR2, AHNAK, AMBRA1, AMFR, ANKAR, AP2S1, AP3S1, APEX1, ARB2A, ARF6, ARHGAP35, ARHGDIA, ARMC9, ARMH3, ARPC2, ASTN2, ATAD2B, ATF6B, ATG10, ATP1A4,
ATP2B1, ATP5MC2, ATP6V1F, ATP9B, ATXN1, B3GALNT2, BAG3, BAZ1A, BCOR, BICRAL, BIRC6, BRAF, BRF1, BRI3BP, BRK1, BTRC, CALCR, CALR, CAMKMT, CAPN1, CARM1, CARMIL1, CASK, CATSPER2, CATSPERG,
CCDC170, CCND1, CCNI, CD58, CDH15, CDYL2, CEACAM5, CELSR2, CENPE, CEPT1, CERT1, CHD9, CHLSN, CLASP2, CMIP, CMTM4, CNPY2, COBLL1, COG4, COL18A1, COX7A2, COX7C, CRADD, CSNK1A1, CST3,
CSTF1, CTNNBIP1, CTSD, CUL3, CUX1, CWC27, CXXC5, CYRIB, DAND5, DCAF11, DCAF7, DDAH2, DENND4A, DENND4C, DHCR7, DHX57, DMWD, DNAAF9, DNM1, DNMBP, DNMT3A, DOCK6, DRC4, E2F3, E4F1,
EEF1A2, EEF2, EEIG1, EFR3B, EIF4G3, ELOF1, EMB, EMP2, ENO1, ENOSF1, ENOX2, EP400, EPB41L1, EPG5, EPN2, EPS15, ERBB3, ERC2, ESR1, ETV6, EVL, EXOC4, EXOC6, EXOC6B, FBH1,
FBXO28, FBXW11, FGD4, FHIP1A, FIBCD1, FITM2, FKBP15, FLNA, FLNB, FNBP1, FOCAD, FOXK2, FREM2, FXYD3, G2E3, GAB2, GAK, GAPDH, GATA3, GCN1, GET3, GLO1, GLRA3, GNA12, GNAI2,
GOLGA2, GOLGA4, GPC1, GPC6, GREB1, GRINA, GRTP1, H1-0, H1-10, HACL2, HECTD1, HERC1, HIF1A, HIPK3, HS3ST3A1, HSP90B1, HUWE1, IGF1R, INSIG1, INTS1, INTS2, IQANK1, ITFG1, ITGB1, ITPK1,
ITPRID2, ITSN1, JAK2, JARID2, JMJD1C, KCNK6, KDM2B, KDM4C, KIF13A, KIF5B, KLHDC10, KPNA4, KPNA6, KRI1, KRT18, KRT19, LAMP1, LARGE1, LARP1, LGALS3, LMBR1, LOC112694756, LONRF2, LPP, LRCH3,
LRMDA, LRP10, LRP8, LSR, LTBP1, LY6E, LYPD6, LYPLA1, MACROD2, MAGT1, MALRD1, MANF, MAP2K5, MAP3K1, MAP3K5, MAP4, MAP4K3, MAPK3, MAST4, MBD5, MBTPS2, MCF2L, MDN1, MED12, MED13,
MED27, MEIS1, MGA, MGME1, MGP, MKI67, MLEC, MLH1, MLLT10, MLPH, MON2, MPP2, MRPL10, MRPS18B, MSL2, MTCL2, MUC16, MUC5AC, MYB, MYBL1, MYOF, NAA25, NAV1, NCAM2, NDUFAF6,
NEBL, NEK7, NF1, NFE2L1, NIPAL2, NOS1AP, NOTCH2, NPAS2, NPDC1, NPM1, NSUN7, NT5C2, NT5DC1, NUCKS1, NUMA1, NUP160, OGFOD3, OSBPL1A, OSTM1, P4HB, PABPC1, PAN3, PAPSS2, PARK7, PARVA,
PCDH9, PDE7A, PDIA6, PDLIM5, PGR, PHACTR4, PHF12, PIGT, PIK3CB, PIK3R1, PLCB4, PLD3, PLEC, PLXDC2, PLXNA4, POU2F1, PPDPF, PPIF, PPM1G, PPM1L, PREX1, PRICKLE2, PRKCE, PRLR, PSMD1,
PSME4, PSMG2, PTEN, PTGES2, PTOV1, PTPRG, PUM1, PXDN, QSOX1, R3HDM2, RAB18, RAB35, RABEP1, RACK1, RAD23B, RAD51B, RALGAPA1, RAP1A, RARA, RBL1, RBMX, RERG, RGS6, RHBDD1, RHOBTB3,
RNF10, RNF115, ROCK1, RPL10A, RPL12, RPL13A, RPL15, RPL18, RPL28, RPL3, RPL32, RPL36, RPL36A, RPL37, RPL37A, RPL39, RPL5, RPL7A, RPL7L1, RPL8, RPLP0, RPLP1, RPN1, RPN2, RPS15A,
RPS16, RPS19, RPS2, RPS21, RPS3, RPS3A, RPS7, RPS8, RPS9, RPSA, RTN4, RUFY1, RUNX1, SAMD12, SAMD8, SAMTOR, SARS2, SCAPER, SCD, SCRN1, SDC4, SDF4, SDK1, SEC24A, SELENOS,
SEMA3C, SEPTIN10, SFSWAP, SFTPA2, SFXN2, SGCG, SH3RF1, SHISA5, SHTN1, SIAH2, SKA2, SLC12A9, SLC35E1, SLC37A1, SLC38A12, SLC39A6, SLC39A8, SLC3A2, SLC5A6, SLC6A14, SLC7A2, SLC9A1, SMARCC1, SMARCC2, SMC4,
SMG1, SMIM14, SMIM44, SMURF1, SNX27, SORCS1, SPATS2, SPDEF, SPIDR, SPINT2, SPPL3, SPRED2, SPTLC2, SQLE, SRGAP2, SRPK2, SRRM1, SRRM2, SSH2, SSR4, ST14, ST8SIA6, STAU2, STC1, STC2,
STXBP3, SULF2, SUSD4, SUSD6, SYT10, SYTL2, TAGLN2, TAOK3, TCF12, TCF25, TDRD3, TEX14, TFF1, TFRC, THRB, THSD4, TIAM1, TIAM2, TMEM131, TMEM144, TMEM150C, TMEM64, TMSB10, TMTC2, TNFRSF12A,
TOB1, TOR1B, TPD52, TPD52L1, TPT1, TRIM33, TRIQK, TRPM7, TSC22D1, TSC22D2, TTC7A, TTF1, TUBB4B, TXN2, UBE2D2, UBE4B, UBL4A, UGCG, UGDH, UGGT1, USF3, USP3, USP32, USP54, UTRN,
VDAC3, VGLL4, VPS13A, VPS13B, VPS13D, VPS37C, WDPCP, WDR6, XBP1, XPO5, XRCC2, XRN1, YBX1, YLPM1, YME1L1, ZDHHC12, ZFAND3, ZKSCAN1, ZMYND11, ZNF43, ZNF44, ZNF609, ZNF623, ZNF730, ZRANB3

Down-regulated or lower (500):
CEP95, UBA52, COIL, MDM2, PARD6B, DSTN, MIDEAS, CLASRP, SYAP1, AOPEP, KCNMA1, IFI6, MARCHF9, SLC1A5, NAALADL2, MAP3K2, ZC3HAV1, PPFIA1, RFX7, RAB7A, NCOA1, APPBP2, LMTK2, SENP6, ZFR,
NELFCD, RNF19A, NCOA6, STK38, RABGAP1, THEM6, UBB, SNTB2, RICTOR, SKP1, RAP1B, ZFP36L1, TANC2, AGO2, WAC, ITPKC, CAPZB, BPTF, CHD6, TBL1X, SLC44A2, PISD, PER2, SPTAN1, NHERF1,
NECTIN2, TYW1, PTMA, RAB30, SH3D19, BBS9, CTNNA1, WIPF1, CDC73, USP8, LDLRAD3, SETD7, CPSF6, BZW2, CCT3, MRE11, FAF2, BRIP1, SINHCAF, AP1M2, ACTN1, ZMYND8, GLG1, EIF2AK2, TACC1,
TCERG1, ALCAM, ZMYM2, LMNB1, CHCHD3, GPRC5A, GALC, PPP2R5C, ATIC, NUP210L, CEP89, TNRC6A, AP2M1, VPS72, UBE2J2, TMED10, PARD3, RHOD, TGFB2, ARFGEF2, VEZT, GRB2, NDUFS8, RFC2, ATG2B,
BRCA2, ILF3, CDC42BPA, EPHA4, ATF7IP, CUL4B, NR2F2, TPM3, MBNL1, TMBIM6, RRBP1, TOP3A, NEMF, EIF3G, UBR5, MANBA, TRAP1, TRMT2B, DSPP, ZSWIM7, EIF3H, BCAS3, RMND5B, VMP1, CEP128,
DAAM1, MYH9, PPP6R3, MAVS, ESYT2, RPL34, CCDC138, NOP58, PARP14, CENPP, PCDH7, ARL15, NADK, MGAT4A, TMX1, SHISA9, GSPT1, PKP4, SEC11A, VPS29, ERLIN1, LRIG1, SPATS2L, DNASE1, AFF4,
OPA3, COQ10B, SCLT1, PCNX1, APRT, GNAS, MYO6, MIS18BP1, GNPDA1, VCP, SPPL2A, CRTC3, GTF3C1, GAPVD1, ANO10, HSDL2, SCARB1, YWHAZ, ZNFX1, PSMA3, KRT8, CACNG4, ASCC2, TACC3, FAM120B,
POLE, ELF2, PTRH2, PTPN11, STRBP, LITAF, DAG1, NUP98, MSI2, RPS29, FANCA, SEPTIN6, PRR11, NHP2, YWHAB, ZFYVE16, ADARB1, MARCHF1, JUN, ST6GALNAC2, PTPRF, ARID4A, SYT12, ABI2, MUC1,
ZCCHC7, DSG2, ZFAND6, LRP11, LAMP2, MAP3K20, TINCR, ANKRD13C, NSD2, EIF2S1, PRKAR1B, RPS6KB1, TPM4, LGALS3BP, BTAF1, TOM1L1, RUFY2, SNRPD2, NIPBL, POLR1A, TMEM131L, ACTN4, CANX, RPS6, NPLOC4,
CENPB, HELLS, PDE8A, CHD1L, PAPOLA, NRCAM, MYO5C, ATP5F1A, IGFBP5, WWOX, TRIM56, ZBTB1, RMND1, RBM15, ZNF367, ATOSA, DAPK3, E2F5, USP37, RC3H1, KPNB1, GLI3, BRD3, USP34, PPA2,
DOP1B, HECTD4, PCCB, PKM, TMEM245, COMMD10, DDX6, DNAJC1, BID, LDLR, GMPS, NCOA2, SYNE2, BTBD7, SPG7, CPLANE1, CBX1, TCEAL4, TRPS1, DYNC1LI2, NCOA3, UBTF, UBR4, ADIPOR2, DNM2,
CHD3, UBR3, MZT2A, ADAR, RUNDC1, KSR2, AHI1, NT5DC3, ISG15, CA12, CYB561, PPM1D, CSDE1, CBX5, APLP2, CKAP5, GLRX3, THBS1, ARPC5L, VCL, RBM6, TRIM37, HELZ2, MDM4, SP100,
CSNK2A2, KYNU, LIN9, ANKFY1, SACK1B, GLTP, NOLC1, PPP1R13B, NUDT5, BMS1, SLC7A5, PPP1CA, ERBB4, GRN, LCORL, CFDP1, HNRNPU, GNAQ, DNASE2, SMURF2, ZNF638, MAP4K4, LRP1B, SERINC5, STRN3,
NKTR, TUBD1, MASTL, FOXP1, RNF111, VPS54, MYO1B, NR2F6, AK1, EPPK1, PRKRIP1, CLINT1, WWP1, HSP90AA1, EXD3, DDX39B, GNA14, CLIP1, LYRM2, CLDN7, DNAJC5, NUFIP2, PSPC1, ABR, VPS26A,
PCBD2, DCPH1, MAGI3, DTNA, COX4I1, RASEF, SELENOI, KDELR2, CIAO1, TMCC1, NUP88, MAPK1IP1L, ARID2, ADAMTS19, WDR73, LASP1, BMPR2, ADAM10, MBTD1, HERC6, NRIP1, NBEAL1, CBFB, PLOD2, FBXO11,
ATXN2, ASH1L, RTN4RL1, STRN, RNF216, OLA1, WEE1, PAWR, EZR, FNDC10, RABGAP1L, JUND, LRPAP1, NDUFS5, CTNND2, ATP8A2, CELF1, FZR1, GNA13, CBL, DHX29, RNF213, LDLRAD4, LETMD1, TBC1D9B,
PRRC2B, APBB2, PAIP2, CHURC1, RBM19, SLC38A1, MPHOSPH10, YWHAE, SKIL, LCOR, TECPR2, MFSD12, GPATCH8, SIPA1L3, KIAA1958, MED12L, MYO1E, LMNA, SMAD5, QKI, ZNF148, RAD18, PCBP3, TPBG, DHX15,
DCDC2, THADA, WARS1, PRKCA, TRIM27, BRCA1, PARP1, TAC4, VAPB, ARPP19, TNPO2, SNX5, UBQLN1, RALY, SLC25A25, CSE1L, WSB1, NRP1, DOCK1, PBX1, RASAL2, STT3A, RNF168, ZNF217, RDH11,
TBC1D30, SCYL1, EMCN, NACC2, DHDDS, LRBA, DIAPH2, EIF2AK1, RSF1, TXLNG, SH3GL1, SMAD3, GTF3C4, NIPSNAP1, SPTSSB, ANKS1B, FAU, SIPA1L1, ABCC5, PSMD6, CTBP2, TAF15, SREBF2, BCAS4, ZBTB20,
S100A10, B4GALT1, SLC24A3, UBE2K, MAGED2, ANKRD50, POTEF, MYCBP2, BCL2L13, NRG3, CTNNB1, VAPA, PLCB1, NEDD9, FMN1, PHYKPL, RAB6A, PTPN4, KLHL36, ST3GAL1, NFAT5, SUPT16H, RBM4, ZSWIM6, APOD
